PCNX2
Homo sapiens, CM4AI KOLF21J CRISPRi Gene Perturbation Atlas, Harmonizome

Up-regulated genes (247):
IRAG2, ITIH2, RSL24D1, PRSS22, GJB5, MMP10, PDK4, DHRS9, OR2AT4, TUFM, PIK3R6, YY1AP1, VCX3B, IQCN, PIH1D2, TMEM225B, SPATA21, PODN, MB, CT55, PAPOLA, TSPAN1, GNRHR, CRHR1, EPAS1,
LCN1, CYP8B1, P2RX1, PIGO, SLC6A2, C20orf204, RAB6C, ZMYND15, IL21R, SYCP1, PCDHA6, GIPC3, VAV1, CCR3, GFRAL, KNG1, SMKR1, TNFSF4, AIMP1, CTXND1, C3orf22, GCOM1, TNFSF14, SCRT2, QPCTL,
PRSS55, RPL3L, GALNT9, PSG9, TACSTD2, CD300LF, DIRAS2, DYTN, SULT1C3, AKNAD1, CCDC17, MAGED4, BIN2, CLEC2A, FIBIN, GFI1B, TTLL8, MYO1G, MAEL, CASC3, ADAM12, ZFP28, RNF11, VDAC2, SPACA9,
LBX2, GPR83, OTUD5, PECAM1, EDN2, PLGLB1, GPRASP2, RTBDN, WDR64, TLR4, LRIT3, RSPH10B2, CMPK2, NR0B1, MYL4, IFIT1B, MAMLD1, ADAM33, MZB1, HYCC1, CCNT2, PHACTR3, PXT1, KCNA2, PCDHGA7,
FOXI2, FAM114A1, HTR7, FNDC9, TBCEL, SLC22A11, GATA5, ITGAX, C14orf180, POU4F1, GML, GATA3, COL20A1, CAMLG, DYDC1, PDE7B, MAP3K9, IGFL2, TCEA3, MYLK2, OR7C1, LRRC73, TMEM176A, ANKRD55, REEP1,
PRR35, NMU, CLDN34, TEX38, OR10AG1, BLOC1S5, SLC7A4, CD48, SLC35B2, C9orf57, MEP1B, CA9, MORN5, HMX1, CCL27, ITGB1BP1, POF1B, PIP, LPO, CIDEA, ADAM7, NPM2, ABCG5, PHACTR2, LY6K,
TDRD10, TCF7L2, P2RX2, SLC22A7, SDC4, IL1R1, DCAF4L1, SEPTIN12, NPIPB15, SAMD5, ABCC2, SEC24C, KCNA3, ARHGAP36, MIA2, SAA2, KIAA1549L, LOC124904542, FOXD4L1, TMEM61, TLR7, CTXN2, KLHL6, TNNI2, HELLS,
LOXL4, DDX39A, WNT11, PELP1, IL17F, GOLGA8R, LORICRIN, MESP1, A1CF, CAPSL, RSAD2, FASTK, ZAR1L, CCDC141, MS4A6E, REN, CABLES1, AP3B1, TIMD4, SPINK1, C11orf87, EFR3A, GPBAR1, PLET1, SHC4,
TMEM151A, PPP1R3E, ANXA2R, OTOS, EPHA3, C1QTNF9, S100A14, CCNB3, C1orf105, CDC20, BMP5, AIPL1, PPAN, KIF4B, CIMAP2, DES, FBXO47, SPIDR, GNGT2, SLC6A12, GRHL3, MUSK, PVRIG, LY86, MSMB,
SPINT4, GPR55, TICAM1, ERVFRD-1, CYGB, DIS3L, H2BC26, RBPMS, LEP, MRC1, PADI6, GPRC5D, NR5A1, TTC9B, SKOR2, OR10G4, USP33, APOL1, COX6A2, LRRC43, ATL2, OR2L2
